FGFR1.FLT1.KDR.KIT.PDGFRA.PDGFRB.RET CPC016 MCF7 24H:BRD-K63504947-001-05-5:10
Homo sapiens, KEA3, L1000FWD kinase drug targets library

Content: genes that change under drugs that target the kinase (L1000)

Genes (428):
APOC3, ZNF239, AGT, NECAB3, ABHD6, S100A14, NID1, SNCA, SPON1, G6PD, NPTX2, PDS5A, AKR1B10, TNFRSF11B, AKR1C3, ELOVL4, COL4A3, KRT23, ST6GAL1, NQO2, PAPOLA, TSHR, FEZ2, SLC25A14, FABP7,
IFITM3, CANT1, SRC, FKBP5, TPD52L1, CHI3L2, GGCT, NEFL, TCTA, CYP4F11, H2AX, IGFBP5, INHBA, SMAGP, IGFBP3, SULF1, LTBP2, DPYSL2, SCN3A, CALR, RPP40, ANXA10, GLRB, ATP2B4, CRIP2,
IFI27, MYH11, AUTS2, SYNGR1, CTSH, MET, HOXC6, TP53, CHAC1, FA2H, TRIM16, EML3, S100P, EGF, IMPA2, TKT, ASCC3, GNE, OGT, CD58, UBL3, DSP, TSPAN7, GNG11, KLHL21,
ACAT2, RNASE1, BTG3, TUBA1A, TFF3, MSX2, GLUL, MEOX2, HAPLN1, FBN1, CNN1, SLC24A3, DPEP3, EIF5A, KLC1, EDF1, DAAM1, ZSCAN31, SCPEP1, NOTCH2, EIF4G1, JAM3, LTBP1, F2R, EGR1,
MT1E, MACF1, PTGS1, NMB, TM4SF20, MAPT, VTCN1, ILK, SEL1L3, FAP, CEACAM6, CD24, GULP1, CALD1, MXRA5, PIEZO1, GRAMD2B, GSAP, SPATS2L, TIMP3, GREM1, MAOB, TPBG, MSLN, SFRP1,
PTGES, TSC22D1, FST, TACC1, ACKR3, SPRED2, C3, ESR1, SAMSN1, PDXK, TFPI2, DLK1, CDC14B, ZNF32, IFIT1, MXI1, CSTA, AMOTL2, SLK, GCLM, KAZN, MEIS1, ISG15, CCL4, FILIP1L,
MAMLD1, DPT, IFI6, SERPINA5, NBPF10, NR0B1, PGD, ABCB6, TMEM38B, BST2, CYP1A1, GADD45B, TMPRSS2, ALDH3A1, NUPR1, TPP1, APOA1, KYNU, CHPT1, KRT14, CD59, ALDOC, FOXE1, PRELP, FOLR1,
IFNGR1, ABHD4, SOX9, CA12, MRPL9, TRPS1, CPE, SLC35G2, NT5E, SERPINF1, PLBD1, KLK7, LPP, MEF2C, PRKCQ, MUC16, NACA, TMPRSS3, WIF1, KDELR3, JADE3, DUSP1, MMP9, MYBPC1, SEPTIN9,
NETO2, NFIB, AXL, PEG10, CALU, ALDH7A1, HNRNPD, CALM1, ZBED2, PNKP, ACTA1, AKR1B1, ANXA1, VTN, CDK6, DAB2, SOBP, WASHC4, QPCT, TLE4, SCGB1D2, GFOD1, MT1HL1, SUSD5, NUDT4,
MICALL1, ALDH1A1, CTH, NQO1, SORL1, DPYD, AKR1C2, GTPBP8, HMGCS1, ZYX, RAMP1, PPFIA1, SLC25A6, SLC12A2, H2AZ2, POLG2, CD163, NID2, DLX2, SLC7A11, TSKU, GUK1, PLN, TPM4, PLPP3,
GPD1L, CYCS, CLCA4, ROBO1, RARRES2, TGFBR3, NEB, EVL, ANXA3, SELENBP1, REC8, HDAC9, NEFH, TXNRD1, TTC3, UBE3B, MT1G, GAS1, SCGB2A2, IFI44L, PIR, CAVIN3, ME1, MSMB, MARCKSL1,
MT1F, PRDX1, MINDY1, BCAM, CAPG, C3AR1, SPATA20, RASSF2, TNC, MLF1, GNAS, CRABP2, FBXO11, SDC4, GCA, SLPI, TF, AKR1C1, APOH, RAPGEF2, PLXNB1, BACH2, CDK14, KLK11, ASNS,
ID3, GSTM3, TMT1A, FADS2, POU2AF1, COL10A1, MICAL2, AK4, CDKN2A, MT2A, S100A10, CAV2, SYT11, ITGB4, TFAP2A, IFITM1, GAB2, AHNAK2, NBL1, VPS13C, PBX1, FLRT2, ISOC1, MFAP5, CASP10,
CYP1B1, ARHGAP6, ABCC3, KLHL41, PTTG1IP, CXADR, CFB, TOR1A, PIK3R1, BTG2, VSIG4, PODXL, IL17RB, CELSR2, KLF4, TMOD1, OPTN, PRSS21, HSPB8, PRRC2C, MT1H, TYRP1, BANK1, LRIG1, NAMPT,
NKX2-1, MFAP4, KLK10, SLC3A1, VLDLR, CSRP2, ALCAM, CELF2, ADAMTS1, FBLN1, TNS1, APRT, RBM34, TPM1, KRT5, GUCY1A1, MT1X, WNT5A, CEP170, STC2, TM4SF1, MEIS2, TIMM17B, CADM1, DUOX2,
SMARCC1, STEAP1, ARHGDIA, GALNT11, HSPA8, SLC1A3, MYB, TNPO1, KCNJ16, ARG2, MDK, ASPN, TFRC, MRPS2, IQGAP1, SLC43A3, SRGN, TFAP2C, SYCP2, ITPKB, PLK2, MCTP1, UCHL1, SGK1, IGFBP7,
EIF1, MAOA, THBS1, MAGEB2, FXYD2, SPINK2, PPARG, SCGB2A1, PPARD, SDC1, POPDC3, TIPARP, STK38L, CTSZ, ETFDH, PREPL, HMOX1, EIF5, ADORA2B, FLNA, PDZRN3, FAM107A, BLNK, C4BPA, PDE2A,
GAP43, GALNT14, PCDH7
